Organism: Homo sapiens
Source: CM4AI KOLF21J CRISPRi Gene Perturbation Atlas, Harmonizome

Up-regulated genes (217):
ABCA10, ABRA, ACAN, ACKR1, ACR, ACTL10, ADAT3, ADIPOR2, AKAP3, AKNAD1, AKR1C2, AMDHD1, AMER2, ANKRD62, APBB1IP, APOA5, APOD, AQP1, ART1, ASB15, ATP13A5, ATP1B3, BMPR1B, C11orf91, C11orf97,
C1orf141, C1orf162, C3AR1, C8orf74, CALR, CAPN14, CCDC152, CCDC198, CCR4, CD19, CD22, CELA1, CEMIP, CER1, CFH, CFI, CGB7, CHST13, CNTN6, COX6C, CPB1, CRB1, CRYGN, CSAG1, CTAGE4,
CXorf65, CYP4B1, CYSLTR1, DBX2, DCAF7, DGKG, DHRS7C, DHX57, DLG4, DLX2, DLX3, DUSP9, DYNAP, DYNLRB2, EIF6, EPC1, FAIM2, FAM3B, FAM90A12, FCRLB, FOSB, FOXC1, FOXE3, FOXJ3, FOXR1,
GAL3ST3, GALR2, GCNT3, GDF9, GFRA2, GLP2R, GNLY, GOLT1B, GPM6B, GPR52, GPR78, GREP1, H2BW1, H3-7, HDHD2, HMGA1, HRG, HSP90B1, HSPA5, IKZF4, IL17A, IL17D, IMPG1, IRGM, IRGQ,
KCNA6, KCNJ1, KCNK3, KCTD11, KHDC3L, KL, KLHL36, LAMP3, LAPTM5, LIMS3, LORICRIN, LRP2, MAP1S, MBLAC1, MBTPS1, MEGF11, MEIKIN, MGAT4D, MIXL1, MMP10, MT4, MUCL3, MYF6, MYO1G, MYOM2,
NADK, NDUFB5, NF2, NHLRC4, NLRP2, NPIPA9, NSUN2, NTRK2, NUP43, OR10R2, OR3A3, OR5AR1, OR6B3, ORM2, PAX6, PAX8, PCDHGA9, PDCD1LG2, PEAR1, PJA2, PKDREJ, PLA2G1B, PLA2G4E, PMCH, PMS2,
PPIB, PRUNE2, PSORS1C1, PTP4A1, PTPN20, PTPN22, RAB1A, RAI2, RNF113B, RNF148, RP1, S100A5, SATB2, SCRT1, SFTPD, SIM2, SLC12A4, SLC16A12, SLC25A39, SLC29A2, SLC33A1, SLC4A1, SLC6A17, SLFN12L, SMIM8,
SNX7, SPAG6, SPATA17, SPDEF, SRGN, SRPX2, SSTR3, STAG3, STMN2, STRA8, STYX, SYNRG, TAT, TCEAL9, TDRD9, TECTB, TFAP2A, TIPE2, TMEM176B, TMEM263, TMIGD2, TRADD, TRARG1, TREML1, TRIM55,
TRIM73, TRIM74, TRPM3, TTC9C, TUBB1, TYRP1, UGT1A9, ULBP1, VSIR, WAC, WDR75, WNK4, YIPF7, YWHAH, ZG16, ZNF366, ZPLD1

Silenced gene: UBE2J1
